Developmental Stage Architecture Erythroid GSE102182 1
Homo sapiens, Enrichr library RNAseq Automatic GEO Signatures Human

Study: GSE102182
Set type: genes differentially expressed between conditions of a GEO RNA-seq study

Up-regulated or higher (250):
SLFN13, HELZ2, IFI27L2, TUBG2, PDK2, PPBP, CDK14, TNS3, STXBP1, CTNNA1, THRB, SLC5A4, SLC50A1, DECR2, GPR161, HOMER2, PHC1, COLQ, LINC03040, NCS1, LYSMD2, IFI44, MAP3K9, EPDR1, TRPS1,
MGLL, SH3RF2, GTSF1, NLRC5, HPS4, ITPKB, CLC, CAPRIN2, FMNL3, PRX, LIAT1, HIPK2, MFSD6, KIF21A, CMIP, RFPL2, TEKT4P2, THBS1, HKDC1, PRRG4, SAMD12, FCGRT, PLEKHF2, ABCA5, NBPF14,
RNASE2, ANGPTL3, ZNF620, TACC2, CARNS1, TMEM65, PRR34, FAS, ITGB3, CCDC180, CARD16, VWDE, AC097374.2, CD9, RP11-705C15.2, KIF21B, PRH1, TNFAIP8, IFI27, LPCAT3, CAPS2, ZNF266, AGGF1P2, XIRP2, EDA2R,
ZNF83, DNAJA4, SFI1, P2RY1, AQP3, WHAMMP2, CD69, C18orf54, UBASH3B, AKR1C1, SPTBN2, HES5, AGAP14P, UNC119B, NECTIN1, ITGA6, RP11-23J9.7, LCA5, ELOVL7, PGF, AC145212.1, SUGT1P3, ZNF702P, VANGL1, LRP1,
SEC14L2, EVA1C, TACC1, AKAP12, NRBP2, RALGAPA1P1, GNAZ, RP11-38J22.2, FHL2, CACNA1C, CTAGE3P, NBPF10, VWCE, STX11, PGAP4, IMPA2, AMMECR1, TPTE2P5, RGS18, IGHD, ARMC9, PHLDA3, KCNK1, CD274, AC005042.2,
CD40, RNF144A, RIPOR1, HPSE, RP11-726G1.1, STRIP2, PF4, ZNF563, KIF13A, VEGFA, FGD4, SNTB1, WHAMMP3, ARHGAP26, CHMP4C, MMRN1, RNF122, CLEC2D, NIN, RPS16P5, MAST4, CXCR4, HSPA6, ATP13A4, BAIAP2L2,
DDB2, SLC45A4, CASP4, MAP7, ADRB2, SELP, MINDY3, NDFIP1, ALPK1, CPSF1P1, OVOS2P, CMAHP, ATP7B, BCL11A, NUDT16L2P, INTS4P2, SLC22A16, AKR1C3, GPR171, ROCK2, LCN2, ACSL1, SPDYE2, DGKA, LGALSL,
INF2, ZNF841, UTP14C, CDKN1A, ZNF713, VWF, BSPRY, PIK3AP1, ZSCAN18, TC2N, ABLIM1, RP11-643G16.4, HERC5, GCH1, HERC6, SLC46A3, BMPR2, FCGR2C, FCGR3A, PIBF1, NEURL1B, PARP10, CCSAP, MAP3K5, CTD-2083E4.5,
SPTLC2, SHISA4, ECE1, F13A1, ANKRD36BP2, HBD, LAPTM4A, PLXNB2, PLA2G6, IL18, HLA-DMA, GIPC2, NOTCH2NLA, ARHGAP5, PURA, PPM1L, CLEC2B, SNPH, SERINC5, GUCY1B1, HEMK2, POMGNT2, CBX4, RP11-61L23.2, HLA-K,
HOOK1, GCNT2, TNXB, AL354822.1, A4GALT, TBC1D32, CLEC1B, MBP, CAPN5, LGALS9, PEAR1, GFOD2, AASS, MPP7, CTDSPL, RPSAP52, TSPAN18, CABLES1, PC, ALG11, RP11-290H9.2, GOLGA6L10, DGKG, TBC1D7, IQSEC3

Down-regulated or lower (250):
ABCA1, ABHD8, AC005255.3, AC007318.5, AC104389.1, ACSF2, ACVR2B, ADAM19, ADAMTS6, ADD3, AKIRIN1, ANO1, ANXA5, AP000568.2, APOBEC3D, APOC1, APPL1, ARHGAP18, ARID3A, ARL6IP5, ARMCX3, ARSA, ASIC4, ATP1B1, ATP6V1G1,
BEX4, C11orf21, CACHD1, CAMK2D, CBX6, CCDC62, CCDC68, CCR7, CD247, CD93, CDC42EP4, CFAP210, CFD, CGN, CHPF, CIRBP, CITED4, CNOT12, COL15A1, COL4A5, COMMD3-BMI1, CREB3L2, CRYM, CTBP2, CTSE,
CTU1, CYRIA, DENND1B, DENND5A, DES, DESI1, DHX40P1, DMXL2, DPF3, EIF5AP2, ELAVL2, EMILIN2, EPAS1, ERO1B, ERP44, ETF1, EXOC6B, EXOSC9, FAM184A, FAM222A, FAM78A, FBLN2, FUT1, G0S2, GADD45G,
GAS2L1, GATA5, GLRA3, GMPPA, GNG3, GPAT3, GSTP1, H1-1, H3C6, HBE1, HBZ, HDHD2, HEMK1, HEY2, HFM1, HIC2, HLA-DRA, HLTF, HLX, HNRNPA1P10, HOMER1, HOMEZ, HPSE2, ICAM4, IFTAP,
IGF2BP1, IGF2BP3, IL40, IL6R, INHA, INVS, IQGAP2, ITGA5, ITM2BP1, JUN, KATNAL2, KCNE3, KCNT2, KIAA0040, KLF15, KRT13, KSR1, LAMA2, LIN28B, LMO4, LOC102724560, LRRC47, LRRC8C, LRRC8D, LYZ,
MAGED2, MAGI1, MAGI3, MAP1A, MAPRE3, MARCKS, MAVS, MECOM, MED8, MEIS2, MLLT3, MOGS, MOSPD3, MPO, MRC2, MRPS9, MSI2, MTERF2, NAP1L1P1, NECAB3, NECTIN2, NETO2, NTNG2, OAT, OBSL1,
OR2AT4, PDE3B, PHGDH, PHKA1, PIMREG, PKDCC, PLAAT5, PLAC8L1, PLAG1, PLCL1, PLEKHA4, PNMT, POR, PPP2R2D, PPP2R3A, PRDM11, PRDM5, PRG2, PRPSAP2, PRTN3, PYGO1, PZP, RAG2, RAI14, RAPGEF5,
RARRES1, RASSF2, RAVER2, RBM47, RBP5, REEP6, RHOT1, ROBO1, ROR2, RP11-1035H13.3, RP11-157G21.2, RP11-255H23.2, RP11-404O13.4, RP11-49K24.6, RP11-872D17.8, RPL13AP25, RPL13AP5, RPL13P12, RPS6KC1, RRAS2, SENP2, SEPTIN6, SERPINB6, SERPINB8, SHOX2,
SIPA1L1, SLC29A1, SLC30A10, SLC45A3, SMAD3, SMIM43, SNAP23, SNCAIP, SPIRE1, ST3GAL5, ST6GALNAC3, STAR, STIM2, STK10, STRN4, STXBP6, STYXL1, SYDE2, SYNGR2, TAF12, TBC1D12, TCEA2, TEAD1, TGM1, THBD,
TIAM1, TMEM167A, TMEM170A, TMEM230, TNNI3, TSPAN32, TTLL4, TTYH2, TUBB6, TUBGCP2, UQCRB, VPS33A, WDFY3, XRRA1, ZBTB34, ZFP30, ZFTA, ZFYVE28, ZNF511, ZNF609, ZNF629, ZNF678, ZNF681, ZNF682, ZNF90
